Genes Down-Regulated In Friedreich Ataxia iPSCs Expression Vs Control iPSCs GSE22651
Mus musculus, Enrichr library HDSigDB Mouse 2021

Study: GSE22651
Set type: gene signatures collected for Huntington's disease research
Resource: https://www.hdinhd.org/

Genes (44):
Nmral1, Gstm2, Hspa1l, Disp1, Fam217b, Dnaja4, Clec11a, E2f2, Akap13, Fos, Chst9, Sry, Guca1a, Arrdc3, Izumo2, Ddx6, Dbn1, Hpdl, Slc15a4, Gstm7, Inpp5f, Uqcrfs1, Myh14, Pck2, Emc10,
Bcl2l10, Tcerg1l, Cryge, Gstm5, Sipa1l2, Cideb, Wdr72, Fryl, Pif1, Syt11, Ctsf, Psmd5, Gdf3, Ppp1r1a, Trdmt1, Cox7a1, Rbm14, Pcsk9, Lrat
